Experiment: DLX4 OE HUMAN GSE21657 CREEDSID GENE 2160 DOWN
Species: Homo sapiens
Database: ChEA3 benchmark signatures
Content: genes that go down after a single transcription factor is knocked out, knocked down or overexpressed (GEO study)

Genes (323):
M6PR, RPS15, NUCKS1, PLP2, INPP4B, RPS13, RPL7, PFDN4, LAPTM4A, KRT18, SMURF2, ATP5F1E, SCD, CYC1, MRPS31, ATP5MC3, ARF4, TSPAN13, RPL30, TIMP1, TIMM17A, KRT8, H2BC12L, EIF5A, NFKBIA,
LAMTOR5, PSMA3, CSNK2B, RPL24, DAD1, SFN, CD9, SNRPB2, PYGL, ATIC, XBP1, SSR1, MYO5C, RPL19, RPS24, EIF3H, SOD1, AQP3, ATP5ME, RPS18, APRT, KRT81, RPL9, CERS2, EPRS1,
ATP5PF, RNF139, MEA1, PGK1, ACTN1, COPB1, MOAP1, EIF4E2, NDUFB2, RPS27L, CDKN1A, PSMD4, RPL38, NQO1, IER3, RPL41, PSMA7, DPM3, HSBP1, PABPC3, ARPC1B, NOL7, IGFBP4, RAB1A, TFF1,
IFITM2, RPL8, UQCR10, GNG5, TJP1, RPL36AL, SOX4, PPP1R11, RPL23A, FADS1, SH3BP4, SEC11A, RO60, LSM8, TUFM, RHOC, RPL27, FDPS, EEF1E1, PTTG1IP, YBX3, UGT1A4, HIF1A, CDC42SE1, ADGRG1,
CALM2, BAG3, LAD1, U2AF1, PFN1, SSBP1, ATP5MF, POLR3K, NDUFB1, VAT1, COX6C, DSTN, DDX18, TXN, VAPB, ADRM1, GSN, PFKP, DNTTIP2, SH3BGRL, PIN4, PSMA2, CBX1, MRPL17, NDUFAB1,
TYMS, RPS21, TAX1BP3, TRPS1, ENSA, SLC7A5, RPS27A, DPM1, PRDX1, ATP5IF1, HSP90B1, TACSTD2, ERH, BAG6, ATP6V0C, CLTC, RPS26, GSTK1, SUB1, SRP14, RPS29, UBE2V1, MCL1, UGCG, PSMB7,
RPS25, FKBP11, MAP1LC3B, MRPL49, ARPP19, PSMC1, SNRPA1, S100A14, CLTA, NGRN, ATP6V1G1, RTN4, SHC1, RHOD, HDGF, COX4I1, CIB1, TFAP2A, MYL12B, TPI1, TUBB, EIF4G2, BASP1, EIF2AK1, TBCA,
ZMYND11, PPM1A, NUCB2, CRABP2, S100A11, PSMD14, COX8A, RPS3A, GLUL, SRRM2, CYB5R1, COMT, GSK3B, YWHAE, CA12, POLR1D, LGALS3, PPP3CA, TNFRSF12A, NEDD8, CD63, UBB, CHCHD2, TUBB3, SERPINA3,
TSG101, TPD52, H2BC21, ID1, NDUFC1, PSME2, ABCC3, SEPTIN9, MYL6, MCCC2, NDUFB4, NDUFA6, TMED9, GATA3, CCNI, TMSB10, SEC31A, GABARAP, PSMB4, TNPO1, PEA15, H2BC5, RPL27A, PRDX4, ARF6,
UQCRH, HSPE1, JUND, TPM1, GMNN, NDUFB5, PSMC2, UXT, FASN, ISG15, NACA, GALNT6, HSPB1, RPL37A, RPLP1, EEF1B2, RPS27, PIGP, GLO1, CNPY2, PFDN2, GSTM3, IFITM3, H2AC18, PFN2,
EDF1, ZNF217, AREG, ZYX, NDUFB11, PKM, PSMA4, COXFA4, PSMB5, BUD31, PHB1, CFL1, SPAG7, ENO1, NONO, CARHSP1, CCND1, CUTA, RPL17, ID3, RAC1, NOP56, NCOA3, CSTB, S100A10,
DYNLL1, TMEM258, H2BC12, RPL23, HSP90AA1, FKBP3, DYNLT1, PRKAR1A, CALM1, FAU, MORF4L1, TPR, NARS1, HSPD1, DDX39B, GPRC5A, TFRC, S100P, PRDX2, EIF3E, PHLDA2, CDKN3, CAPZA1, NDUFS5, H2AZ1,
LY6E, ANXA2, BCAS2, LDHA, RPS17, EIF2S2, LAMP1, SEC22B, RPL34, MIF, L1CAM, STAU1, ID2, UBE2I, BNIP3, SNRPE, RPL21, BPTF, ZFP36L2, LITAF, RPL11, MCM6, CLIC1
